# CPC012 HT29 6H-BRD-K72238567-10.0

Organism: Homo sapiens
Source: Enrichr library LINCS L1000 Chem Pert
Set type: genes differentially expressed after treatment with a drug or compound
Resource: https://clue.io/

Up-regulated or higher (67):
NPAS2, PPARG, ESR1, NPM1, GABBR2, HNRNPH3, NPR2, IL17RC, KRT31, BBIP1, DNAJC6, HAB1, RTN3, P2RY2, ATF1, TAF1D, E2F3, DAPK1, PNP, NFKBIE, CDC42, CUL9, CDC14A, AKAP17A, NOX4,
ATXN1, NPFFR1, AKAP7, KLHL27, CASP1, EPS15, GNAT1, NPM3, HEY1, IL22RA1, PTGDR, IFNW1, IMPDH1, CAPG, IDH3A, PRDM5, IGF1R, HTR3A, NGB, CCKAR, LETM1, DMWD, ALDH1A2, MSX1, ISL1,
IL6ST, DEFB4A, AKAP13, PIGV, CALU, INPP5D, PTMA, CYP2W1, XK, PLA2G2E, JMJD7, BIRC3, GAS1, IPPK, P2RY14, FBXO21, RBCK1

Down-regulated or lower (57):
ADCY1, ADRA1A, APEH, APOO, ARHGAP35, AURKA, BNC2, BTC, C8A, CARMIL1, CAV2, CBX3, CENPC, CFAP410, CFLAR, CIAO3, CINP, CNOT4, COL10A1, CPOX, CRYGC, CTSD, DAG1, DAXX, DNAJB4,
DNAJC22, DPF2, EEF1D, EML3, ERVMER34-1, ESS2, FAM149A, FCER1G, GATA3, GRB10, GYS1, HOXD10, ICA1, ICAM1, IQGAP1, JMJD6, KLHL21, MELK, METRN, MIF, MYL9, NALF2, NUS1P3, PARP1, PSMD10,
PSMD2, RALGDS, RECK, SCP2, SMNDC1, ZMYM2, ZNF862
